Organism: Homo sapiens
Source: Harmonizome dataset LINCS L1000 CMAP CRISPR Knockout Consensus Signatures
Set type: gene perturbation
Association: gene-gene associations by differential expression of gene A following perturbation of gene B
Measurement: gene expression by L1000 assay

Increased expression (249):
CLEC2B, S100A10, NRN1, GBP2, BEX1, ERAP2, SELENOP, FCGBP, TFF1, SPINK1, PLS3, SLC16A1, AKR1B10, CA12, TSPAN7, PALLD, PLA2G2A, XIC, LEF1, TFF3, TUBB2A, PI3, IFI27, AP1S2, IL13RA2,
CXCL14, H1-2, SCD5, ME2, KLF4, FABP7, MEN1, CLCA1, POSTN, RIOX2, GALNT12, RCAN1, NEAT1, F2RL1, ATF3, STC1, CLCA4, HK2, AHNAK, IL32, AKAP12, MYO1B, F13A1, ITGA6, CPVL,
IGFBP5, OPHN1, CEACAM7, ADM, CASP10, LGALS4, DUOX2, HPRT1, EMP1, FAM3C, ABCA8, CLDND1, VSNL1, SDC2, MSX1, NPM1, PLP1, KRT1, FMOD, CHST2, IL1R2, SLC35G2, CHMP2B, IFI16, HSPB1,
SPRR2B, REG3A, CD99, TRIM22, GAS7, NRCAM, SERPINB4, ESR1, CADM1, TPD52, TUBB2B, CSNK1A1, KLF9, SSX1, RUBCNL, SPRY1, POLR3G, CREG1, MAGEA3, AHCYL2, CAV1, PTPN2, SATB2, FABP5, CTNNB1,
P2RY14, UGT2B17, GTF2H2B, PMAIP1, RHOH, MAP2K6, COPS2, IQGAP2, TCF4, SPTBN1, ZNF589, CD3E, CHRNA9, ADH1B, DSG3, GIMAP6, GPA33, LCP1, KLF2, CCNG1, FOXO1, LAMA4, DUSP5, KDM7A, SPINK2,
CD320, MT1E, IRF1, SMAD4, GZMA, TLK2, GPM6B, ADPRM, MUC2, COMMD10, CRYBG1, OGT, H2AC6, DEFB4A, NDUFV2, SOX4, BST2, TSPAN3, PCMTD2, ZNF395, GABPB1, MARCHF3, MXRA5, BACH1, MAGEA12,
PMEL, FABP1, MDFIC, GAP43, TCTN2, UGT2B15, SESN1, EDN3, RIMS3, CAPRIN1, MS4A12, ZG16, TNFSF4, CCDC86, JAK2, EDNRB, SAMD9, CD55, DHRS9, TPST2, WARS1, SEL1L3, ARHGEF6, YES1, SNRPD2,
ABCA6, VWA8, IKBKE, SPRR1B, NCK1, PSMB9, MX2, TTR, SYT1, LCK, ADAM19, PTPN7, WEE1, TGIF1, LPXN, HOXB7, PTPRN2, CHPT1, MIR22HG, HLA-DRB1, RCHY1, PWP1, ACTB, MTUS1, AFF1,
ISG20, DCHS1, MAF, SPINK5, REG1A, CA9, P2RX5, XAF1, MAFB, ANGPT1, IRF8, CALCA, CCL20, FLI1, SNAPC3, VAMP1, TMEM33, TMEM176B, HILPDA, FGF9, MPPED2, RHOC, TCTA, SERPINF1, GLUL,
PDGFD, TAF9, RIOK2, SUCLG2, ARHGEF3, TRIB2, ZFP36L2, FLNB, ITPR1, TMEM126B, BTN3A2, MTIF2, CTNNA1, UXT, RNASE6, RHOB, CD93, B4GALT6, HLA-B, SLCO4A1, CPQ, ANK2, MPZ, CXCL10

Decreased expression (250):
KRT7, PCNA, TACSTD2, BASP1, LIMCH1, KRT23, SLPI, MSLN, ALOX5, HSPA1A, AMIGO2, VCAM1, AMH, CRISP3, PIP, PROM1, NSDHL, IDH2, MLF1, SRGN, SORL1, MEIS2, NR2F1, S100A8, RPS4Y1,
NXN, ARID4A, MUC16, FBN2, AKR1C2, PRG2, TXNDC9, CYP1B1, KAZN, TFPI2, QPCT, ANPEP, AUTS2, CRIP2, XPNPEP1, PUF60, SLC22A4, NIBAN1, ACSL1, OXTR, SNRPB, SMAD7, CETN2, SOX9, CLC,
MMP7, MNDA, ELANE, PERP, LTF, FARP1, TIMP1, EPHX1, FCN1, ABCC4, VTCN1, KCNK3, CDR2L, UPK1B, CPS1, SMAD6, CLU, S100P, TSPYL5, PAPSS2, MPO, CLDN10, KCNJ15, CYP4B1, ATP6AP1,
DEFA4, LRP2, MANSC1, GPX4, GNA11, CCNB2, TRIM29, PDLIM1, CYBRD1, INHBA, CLGN, TGM2, HGSNAT, KIF20A, WT1, NPY, LDOC1, JUP, SLC3A1, MGLL, AKR1C1, BBOX1, RHOBTB1, POMZP3, S100A12,
PRKACB, UGT2B28, TSPAN12, UBR7, FLRT3, APMAP, CACNA1D, DEGS1, SORBS2, PKP4, SLCO3A1, SLC47A1, RAI14, FOXC1, TMSB15A, FASN, DIPK1A, BICC1, WNT5A, BHLHE41, CSF3R, PENK, MS4A3, MNS1, ANXA3,
MB, ID4, ALCAM, NNMT, SPON1, CEACAM8, MARCKS, HMGB3, MAGED1, SLC39A4, NEFH, PSPH, NPAS2, COMT, PKM, RETN, GALNT14, CSTA, GRN, SH3BGRL, RFTN1, KRT14, COL4A5, SLC37A4, ZFP36L1,
SCRIB, ST6GALNAC5, ADO, FBLN5, CRYM, DACH1, PTPN3, COL4A3, PTPN13, DKK3, GATA2, LEPROT, CELSR1, OLR1, F5, LGALS1, LCN2, NUPR1, PXDC1, TYMS, SOSTDC1, P3H2, MSMB, FHOD3, PLEKHA5,
RGS2, FOLR1, IGLL1, IL1R1, PIERCE1, PRPF4, TBX3, DNAAF11, SQLE, MSRB2, NEBL, LGR4, CYBB, TM4SF1, SIX2, FXYD2, IQCK, AQP3, BAX, BBOF1, CENPB, CRLF1, SLCO4C1, FAM114A1, HLA-DQA1,
TBC1D8, PLPP2, THBS1, CCDC198, FAM171A1, SLC25A14, SLC44A4, GSDME, PTPRK, BPHL, FBXO21, TULP3, S100A9, SCGB2A1, PRTN3, VAMP8, PGD, AGRN, XCL1, NBL1, QPRT, SERPINE2, LGR5, LY6E, DOCK4,
IRAK1, TBL1X, FPGS, LITAF, TSPO, ANOS1, SPAG1, CLDN3, ST6GALNAC2, TAPBP, NR2F2, DDAH1, CDH6, BGN, BCAT2, MLH1, GPX1, SDC1, HBD, PAEP, DEPTOR, TNFAIP8, CST6, PANK2, NME5

Set: AAK1
AP2 associated kinase 1. Adaptor-related protein complex 2 (AP-2 complexes) functions during receptor-mediated endocytosis to trigger clathrin assembly, interact with membrane-bound receptors, and recruit encodytic accessory factors. This gene encodes a member of the SNF1 subfamily of Ser/Thr protein kinases. The protein interacts with and phosphorylates a subunit of the AP-2 complex, which promotes binding of AP-2 to sorting signals found in membrane-bound receptors and subsequent receptor endocytosis. Its kinase activity is stimulated by clathrin. Alternatively spliced transcript variants have been described, but their biological validity has not been determined. [provided by RefSeq, Jul 2008] (NCBI Entrez Gene Database, 22848)
Link: https://ncbi.nlm.nih.gov/gene/22848
